Organism: Rattus norvegicus
Source: Enrichr library DrugMatrix
Set type: genes differentially expressed in rat or human cells and tissues after a compound
Resource: https://ntp.niehs.nih.gov/drugmatrix/

Up-regulated or higher (306):
Aadac, Abcb11, Acaa2, Acadl, Acadm, Acadvl, Actl6a, Adra2b, Adtrp, Ak2, Akr1c14, Alb, Amacr, Ammecr1l, Apoa2, Apoc1, Arf5, Asgr2, Atp5mc1, Atp5mc3, Atp5mf, Atp6v0b, Atp6v1h, Azgp1, B3gnt7,
Baat, Babam2, Bet1, Bola1, Brk1, Bsg, Btf3, C18h18orf32, C2, C4bpa, C9, Camk1, Cbr4, Ccdc12, Ccdc126, Ccl6, Cd302, Cdc50a, Cdh17, Cela1, Ces1c, Chrac1, Churc1, Ciao2a, Cib1,
Cisd1, Clk4, Cmbl, Cmpk1, Cnppd1, Commd6, Comt, Copb2, Cope, Cops9, Cox14, Cox7a2l, Cox7b, Cp, Cpb2, Cpeb4, Crot, Cstb, Cth, Ctla2a, Ctsf, Cxcl12, Cyp2a2, Cyp2c22, Cyp2f4,
Cyp3a18, Cyp3a23-3a1, Cyp3a9, Cyp8b1, Dapk1, Dars1, Decr1, Diaph1, Dmac1, Dnajc15, Dnase1l3, Dph3, Dpyd, Dpys, Dram2, Dus1l, Echdc2, Eif2s1, Eif5, Enpp2, Ephx2, Erlin1, Faap24, Fabp7, Fcna,
Fgf9, Ftcd, G0s2, G3bp2, Gc, Gdi2, Ggh, Glrx3, Glul, Gnmt, Grpel1, Gsta3, Hacl1, Hadhb, Hao2, Hexa, Hibadh, Hikeshi, Hprt1, Hsd17b10, Hsd17b6, Hspa8, Hspb8, Hspe1, Iah1,
Ibsp, Il1rap, Inmt, Insig2, Isca1, Isca2, Isoc2b, Ivd, Kcna2, Kdelr1, Kgd4, Pnp, Krcc1, Lactb2, Lage3, Lamtor2, Ldhal1, Lmbrd1, LOC120101643, LOC366772, LOC679725, Lrpap1, Lsm5, Ltap1, Lypla1,
Map2k5, Marchf6, Mat2b, Mcee, Med21, Mgll, Mgmt, Mgst1, Mpc1, Mrpl14, Mrpl15, Mrpl16, Mrpl28, Mrpl41, Mrpl53, Mrpl9, Mrps23, Mrps24, Mrps33, Mrps35, Mrps7, Msrb1, Mst1, Nae1, Ndfip1,
Ndufa5, Ndufb8, Nit2, Nop10, Npc2, Nr1i2, Nubp1, Oas1k, Orm1, Pah, Pbld1, Pccb, Pdcd6ip, Pef1, Pex5, Pfdn5, Pgk1, Pgrmc1, Phpt1, Pitpnb, Plac8, Plekhb1, Plekhf1, Pold4, Pole4,
Polr2g, Pop5, Ppa1, Ppp1cb, Ppp1r3c, Prdx4, Psma5, Psmb10, Psmb3, Psmb4, Psmc2, Psmd2, Psme1, Puf60, Rab11a, Ran, Rbks, Rbp1, Rcl1, Rdh10, Retreg1, RGD1561181, RGD1565889, Rida, Rmnd5a,
Rnaset2, Rpl10a, Rpl23, Rpl32, Rpl35a, Rpl39, Rpl6, Rps15, Rps20, Rps6, Rps7-ps20, Rpsa, RT1-Da, Sar1b, Sdf2l1, Sdhd, Sec11a, Selenbp1, Selenof, Selenoh, Selenop, Serpina10, Serpina11, Serpina3c, Serpina3m,
Serpind1, Sertad1, Sfr1, Sft2d1, Slc19a2, Slc22a1, Slc39a8, Slc46a1, Slc7a9, Slco2b1, Smagp, Smpdl3a, Snrnp27, St3gal6, Stac3, Stmp1, SULT1C1, Sult1e1, Tacr1, Tbca, Tbce, Tcp1, Tgoln2, Timm10, Timm10b,
Timm13, Timm8a1, Tmed7, Tmem126a, Tmem14c, Tmem205, Tmem208, Tmem223, Tmpo, Tmt1a, Tnfsf12, Ttn, Txn1, Txndc15, Tyrobp, Ube2b, Ube2e2, Ube2l6, Ugt2b15, Unc5a, Uqcrh, Use1, Uso1, Usp18, Usp3,
Uxt, Vps25, Vps29, Wfdc2, Yipf1, Yrdc

Down-regulated or lower (294):
A2m, Aasdhppt, Acly, Acox1, Acsl4, Acss2, Acta2, Adamts1, Adh1c, Adhfe1, Adora1, Adora3, Afg3l2, Agxt2, Ahcy, Ak3, Akap4, Akr1a1, Akr1d1, Akr7a3, Alad, Aldh6a1, Anapc5, Ang, Ap2m1,
Apcs, Apoa1, Apoa5, Apoe, Araf, Arcn1, Arg1, Asgr1, Asic3, Tat, Atp5f1a, Atp5f1c, Atp5mc2, Atp5po, Avpr1a, Bach1, C13h1orf115, C1qb, C1qbp, C3, C4bpb, Ca3, Cavin3, Ccdc47, Ccs,
Cdc42, Cdh1, Cdo1, Cdv3l1, Cept1, CES5, Cfi, Cfl1, Chst10, Cideb, Cisd3, Cltc, Cnpy3, Coa5, Col18a1, Cox5a, Creld2, Csad, Ctsh, Cyb5a, Cyp17a1, Cyp1a2, Cyp2c11, Cyp2c6, Cyp51,
Cyp7a1, Dazap1, Depp1, Dgat2, Dio1, Dynll1, Echdc1, Echs1, Eef1g, Eef2, Egfr, Eif4ebp1, Eln, Emc3, Enpp3, Ephx1, Erp29, Esd, Ethe1, F10, Fabp1, Fads1, Fads2, Fah, Fahd2a,
Fam120a, Farsb, Fasn, Fbp1, Fdft1, Fetub, Fgb, Fh, Fkbp1a, Flna, Fmo1, Furin, G6pc1, Gamt, Gars1, Gbe1, Gckr, Gdf15, Gjb1, Gk, Glod5, Gne, Grhpr, Grn, Gsr,
Gsta2, Gstm1, Haao, Hadh, Hal, Hand1, Herpud1, Hmga2, Hmgn1, Hnrnpk, Hp, Hpn, Hrg, Hsd17b2, HSD3B, Hspa5, Hspb3, Itih3, Itih4, Katnbl1, Kmt2b, Kynu, Lcat, Lhfpl3, LOC120102456,
LOC685548, Lrpprc, Lyve1, Mat1a, Mdh2, Mgat4b, Mif, Mpst, Mrfap1, Mrpl17, Msmo1, Mtarc1, Mxd4, Myadm, Myh9, Ndufa10l1, Ndufa3, Ndufb10, Ndufb7, Ndufs7, Nherf1, Nipsnap1, Nlgn2, Nme2, Nr0b2,
Nrep, Nsdhl, Nudt4, Nupr1, Olig1, Otc, Oxa1l, P4hb, Pabir1, Park7, Pck1, Pdia3, Pdia5, Pdk2, Pemt, Pex19, Pfdn1, Pfkfb1, Pgam1, Pgap6, Pigr, Plau, Plbd1, Plbd2, Plg,
Plpp3, Pmvk, Pnrc1, Pon1, Popdc2, Ppp2r1b, Prdx1, Prelid1, Proc, Prph, Psmb7, Psmc1, Psmd11, Ptgr1, Pts, Pttg1ip, Pxmp2, Raly, Rarres2, Rbbp7, Rbis, Reep6, Reln, Retsat, RGD1564906,
RGD1565157, Rnase4, Rnf10, Rnf139, Rpl10, Rpl12, Rpl18, Rpl29, Rps3a, Rraga, Rrbp1, Secisbp2l, Serp1, Serpina3n, Serping1, Sert1, Sf3b3, Shmt2, Slc10a1, Slc25a10, Slc25a25, Slc25a3, Slc2a2, Slc37a4, Smad5,
Smap2, Smpd1, Snw1, Snx3, Sod1, Sparc, Spp2, Srd5a1, Srsf5, Stap2, Stard10, Stmn1, Sult1a1, Sult1c2a, Sult2a1, Swi5, Taldo1, Tars1, Timm23, Tmbim6, Tmed9, Tmem176a, Tmem248, Tob2, Tpsb2,
Tpt1, Trap1, Trim28, Tsku, Tst, Tubb4b, Txndc12, Ugp2, UGT1A6, Upb1, Uqcrc2, Vps51, Vtn, Wbp1l, Wbp2, Wdr11, Xylb, Zfp36, Zfp36l1

Gene list: 4-Nonylphenol-20 mg/kg in Corn Oil-Rat-Liver-0.25d
